Tnf siTNF-OMeP mouse GSE31906 sample 1115
Mus musculus, Enrichr library Gene Perturbations from GEO

Study: GSE31906
Set type: genes differentially expressed after knockdown, knockout, mutation or overexpression of the named gene
Resource: http://www.ncbi.nlm.nih.gov/geo/

Up-regulated or higher (380):
Gbp7, Lsp1, Ms4a4a, Tgtp1, Phlda1, Chrdl2, Stab1, C5ar1, Cd55, Tnfaip2, Xdh, Ifit1, Il4ra, Flnc, Ms4a6c, Ereg, Cd68, Retnlb, Meis2, Plek, Gsdmcl-ps, Foxf1, Dusp1, Apoe, Nr4a1,
Tyrobp, Lpcat4, Bcl2a1a, C3ar1, Calhm6, Rhoj, Ctsk, Lum, Uchl1, B3galnt1, Gadd45g, Fyb1, Angptl7, Fam3b, Mab21l2, Pde1a, Thy1, Hbegf, Krt13, Fcgr2b, Hp, Meis1, Plod2, Pfkfb3, Nos2,
Ccl5, Smim48, Duoxa2, Kcnmb1, Tacstd2, Stom, Nt5c1a, Clec4d, Ccl21f, Cebpd, Emp3, Fcer1g, Akt3, Zbtb16, Slfn2, Arhgdib, Ptgs2, Cacng7, Penk, Hmox1, Ly6a, Chga, Ccn1, Rnf19b, Ifi205,
Nsg1, Hk2, Filip1, Ifit3b, Krt14, Iigp1c, Trim15, Fabp5, Bcl6, Psmb8, Atp1b3, Adgre1, Areg, Gcg, Ifi27l2a, Steap4, Arf2, Cxcl12, Sfn, Ifi47, Ptafr, Antxr1, Egfl7, Anxa1, Pcp4l1,
Tnfrsf1a, Cnn2, Krt17, Oasl2, Aif1, Ffar4, Mgat4c, Lgmn, Pdzrn3, Madcam1, C1qb, Hspb1, Igfbp5, Pla2g7, Tat, Igfbp4, Crabp2, Grem1, Ptpn1, Slc5a9, Rspo3, Mgll, Egr1, Timp1, Thbs1,
Saa3, Dusp6, Tnip3, Lilrb4a, Sbno2, Cd38, Bnip2, Gpnmb, Junb, Ptn, Fermt2, Osmr, Laptm5, Loricrin, Rdh10, Ly86, Sprr1a, Dennd5a, Spi1, Hspa2, Trim29, Sgcb, Mmp10, Plaur, Arg1,
Mpeg1, Entpd1, Selp, Tubb6, Tap1, Rgs5, Mmp14, Itga5, Ltf, Spon2, Ripk3, Serping1, Trafd1, Mcam, Slfn4, Plekho2, Ssbp2, Isx, Cd36, Mmp3, Plat, Ido1, Adamts4, Gda, Hspb6,
Pdpn, Ptk6, Adgrf1, Plekho1, Cd93, Ms4a6d, Fcgr3, Wwtr1, C4a, Art3, Duox2, Rab12, Ggta1, Ppp1r14a, Clip4, Bcl2a1d, Ifnar2, Gbp5, Ly6d, Lrg1, Cd4, Smim3, Wfdc17, Sst, Rab31,
Pdlim3, Nfil3, Pld4, Capg, Cd53, Krt6a, Casp12, C1qa, Mustn1, Calml3, Slc10a4, Aldh1a3, Phf11d, Zbp1, Hspb8, Kcnj8, Gem, Spink5, AI607873, Plpp3, Lbp, Enah, Gbp3, Tcf21, Tnfrsf12a,
Casp4, Trim40, Tgfbr3, Tspan4, Trim30a, Clec4n, Clec4a3, Cwh43, Gbp4, Cd48, S100a8, Renbp, Ifit2, S1pr1, C3, Lamc2, Gprc5a, Ccdc71l, Pde9a, Hspa1b, Parp8, Cxcl16, Krt6b, Krt1, Msn,
Irf7, Dmkn, Ly6m, Tac1, Psca, Aoah, Cxcl5, Zdhhc13, Cybb, Lgals7, Cxcl10, Ctsd, Fscn1, Mir145a, Ddah1, AI747448, Tlr13, Cldn8, Ly6c1, Slc51b, Aspn, Ift57, Stat1, Ifi211, Pip4k2a,
Lcn2, Vip, Ifit3, Il1r2, Plet1, Il6st, Cavin3, Vcam1, Tnfrsf1b, Clec7a, Zeb2os, Rasl11a, Gbp11, Wfdc18, Serpina3n, Mrc1, Cald1, Ube2l6, Ehd4, Dhrs9, Ms4a7, Zcchc24, Fcna, Fkbp5, Ifitm1,
Gm12250, Tgm2, Rtp4, Sirpa, Rbp1, Hpse, Lgals3bp, Clca4a, Lilrb4b, Fcgr4, Reg3b, Iigp1b, Cox8b, H19, Mt2, Irgm2, Nexn, Krt5, Myd88, Fxyd5, Rgs2, Alox5ap, Mgp, Cd59a, Matn2,
Sfrp2, Hspb7, Slc43a3, H2-Q6, Rdh16, Socs3, Castor2, Sfrp1, Atf3, Chil3, Gbp2, Ednra, Mfsd2a, Tubb3, Tubb2a, Gja1, C1qc, Krt10, Ppbp, Inmt, Lypd8l, Ms4a4c, Cfd, Adm, Camk2g,
Slc15a3, P2ry14, Sdc3, Irgm1, Slpi, Il1b, Apod, Krt4, Npl, Lyz2, Degs1, Cd84, S100a9, Ier3, Gngt2, Adamts1, Ms4a6b, AW112010, Tacr2, Cxcr4, Cxcl13, Crispld2, Cmtm3, Sphk1, Tnfaip6,
Srgn, Bst2, Ctps1, Ccl8, Fgl2

Down-regulated or lower (220):
Aadac, Ace2, Acer1, Acly, Acsf2, Acsl3, Acsm3, Acss2, Adcy6, Ahcy, Akr1c14, Akr1c19, Aldh1b1, Aldob, Ano1, Aqp11, Aqp8, Atoh1, Aurkb, Axin2, Baiap2l2, BC021891, Best2, Birc5, Cabcoco1,
Casd1, Cbs, Ccna2, Ccnb1, Ccnb2, Cd177, Cd200l1, Cda, Cdc20, Cdca3, Cdca7, Cdca8, Cdk1, Cdkn3, Cdo1, Ceacam10, Cenpa, Cenpw, Ces1e, Ces2a, Ces2g, Cftr, Chdh, Ciart, Cks2,
CLCA4, Cldn2, Clic6, Coq8a, Cps1, Creb3l1, Csrp2, Cth, Cyp2c67, Cyp2c68, Cyp2d12, Cyp2d13, Cyp2d26, Cyp2s1, Cyp2w1, Cyp39a1, D17H6S56E-5, D630039A03Rik, Dbp, Dcbld2, Defb45, Dio1, Dpp4, Eci3, Ect2,
Efna3, Exph5, Fabp6, Fahd1, Fam13a, Fbxo5, Fgfr3, Fut4, Fut9, Gal3st1, Galm, Gjb3, Gjb5, Gm15401, Grb7, Grhl2, Gsta3, Gstm2, Gstm3, Gstm6, Guca2b, Gvin-ps3, Gvin1, H1f5, Hao2,
Hes1, Hexb, Hhip, Hid1, Hmgb2, Htr4, Hunk, Idi1, Il15, Isyna1, Itih2, Kcne3, Kcnn4, Kcnq1, Rbp2, Kif23, Klf12, Klk15, Knstrn, Kyat1, L1cam, Ldlrad3, Lgals12, Mad2l1, Mcc,
Mecr, Melk, Mki67, Mptx1, Mthfd1, Myb, Naaladl1, Ncapd2, Ncapg, Neil3, Nipsnap1, Nox1, Noxa1, Npy1r, Nr5a2, Nxpe2, Ociad2, Pcbd1, Pccb, Pck1, Pclaf, Pdcd4, Pde7a, Pdia5, Pdzd7,
Plch2, Plk1, Pm20d1, Ppargc1a, Prelid2, Qtrt1, Rab15, Racgap1, Rangrf, Rapgefl1, Reg4, Retreg1, Retsat, Rida, Rnf186, Rnf32, Rnf43, S100g, Sack1b, Scd2, Sdsl, Selenbp1, Selenbp2, Sema4g, Sema5a,
Serinc5, Sh3rf2, Shmt1, Slc12a2, Slc15a1, Slc17a4, Slc20a1, Slc22a1, Slc35a3, Slc35f2, Slc39a5, Slc44a3, Slc5a1, Slc5a8, Slc6a4, Smim24, Smpx, Snord118, Spc24, St6galnac2, Stmn1, Sult1a1, Sult1c2, Sycn, Tacc3,
Tcaf2, Tfrc, Timp4, Tinag, Tmem117, Tmem171, Tmprss13, Tns4, Top2a, Tpx2, Tspan12, Tspan33, Tst, Ttll6, Ttr, Ugt2b34, Ugt2b35, Vdr, Wee1, Zan
